Silenced gene: ARHGDIG
Species: Homo sapiens
Database: CM4AI KOLF21J CRISPRi Gene Perturbation Atlas, Harmonizome

Up-regulated genes (211):
RAPSN, KIRREL2, KCNJ15, TXLNA, NAT2, PABPC1L2A, TCEAL4, CYP3A43, SAMD15, TMPRSS12, FXN, HCRTR2, ADO, SYT15, VWA7, OR51I2, MMP13, OR1B1, TDRD6, ATF7, NACA, PRODH, DRC7, TMEM150B, ZNF728,
CFAP107, AMH, TMPRSS11E, PRAP1, ARMCX5-GPRASP2, KHDC3L, ECM1, MR1, RNASE6, AANAT, SKAP2, SERPINB2, DLL4, VXN, MCOLN1, UXT, TRAM1L1, MYH15, SIM1, GUCA1C, IL17REL, HCLS1, OTOP2, TMEM215, LHX6,
CD1D, MIA, CTHRC1, CXCR6, GIMAP8, BTK, AXDND1, CYSTM1, IGSF8, ARG2, LMTK2, MOG, MTMR1, ZNF492, BHLHE40, MT1F, ELAC1, ELMOD1, GABRA3, ACKR2, EFCAB3, ECSIT, SLC22A7, PITX3, RTL5,
SMIM31, TOMM20L, UTP11, YPEL4, TBXT, ADAP1, RAB44, PRSS41, CDK20, OAS3, SLCO1B1, LGALS12, SLC23A3, DCDC2B, CACNB1, SLC25A31, GHRH, SLC32A1, VSX2, NOG, HMX1, AHSG, KCNN4, EVPL, GRIN3A,
SOWAHB, MKRN3, TLR7, PRR35, DNAH12, SLC2A7, GJB3, CHRNB2, FMOD, HLA-G, ANXA13, ATP1A4, HSD17B1, TRPM5, CPA3, OTUD6B, ZNF296, MAP3K7CL, IL4, PPP1R14C, ADAM18, TEKT1, RPS21, SRGN, ZBED6,
H3-7, ELOB, IFT57, UPB1, SPATA32, EPHA10, TSKS, TMIGD2, ACHE, NCCRP1, HAPLN2, PABPC1L2B, DUSP3, TLCD3B, CMTM2, RAB41, INSRR, KCNV1, SLC38A2, SLC37A2, SPRR2B, PACRG, RPL37, TCF21, ZNF723,
PCDHGA1, NYX, SIGLEC5, PFN4, ADH1B, PCDHB1, GZMM, TPRX1, KLK3, VPS26B, RAG1, CIITA, TEX53, B3GNT8, LYPD1, TTC9B, CD300A, MOV10L1, KLF2, PDLIM2, RPL35A, TMEM212, GXYLT1, NBEAL2, UBXN1,
PGA5, CD96, KRT17, CGB2, HSF4, ARHGAP40, ZBTB1, TP63, VCP, FAM81B, DNMT3L, CSNK2A2IP, PENK, DOK7, PNLIPRP1, HOXD3, OR2A1, SLC22A25, C9orf57, ARVCF, FAM153A, HLA-B, LGI4, OR7C1, SYT5,
CHCT1, NPFFR1, TBC1D26, C6orf118, PCDH12, CABP4, SLC6A2, GRAP, SLC6A4, TNFRSF6B, S100A1
